Bisphenol A-150 mg/kg in Corn Oil-Rat-Liver-5d
Rattus norvegicus, Enrichr library DrugMatrix

Set type: genes differentially expressed in rat or human cells and tissues after a compound
Resource: https://ntp.niehs.nih.gov/drugmatrix/

Up-regulated or higher (362):
A2m Abcc6 Abhd2 Acadvl Acox2 Acsl1 Acy1 Adi1 Afg3l2 Agxt2 Ak2 Ak3 Akr1a1 Akr1c14 Alcam Aldh3a2 Anapc11 Ang Apcs Apoa1 Apoa2 Apoa5 Arf5 Aspg Atp2b1
Atp5f1c Atp5f1d Atp5mc3 Atp6v1h Azgp1 Babam2 Bckdhb Bmp1 Bola1 Bri3 Btbd1 C13h1orf115 C18h18orf32 C1qa C1s C3 C4bpa C4bpb C9 Camk1 Canx Cavin3 Ccdc47 Ccdc86 Ccl6
Cd74 Cdipt Cdo1 Cdv3l1 Cela1 Cfi Chtopl1 Churc1 Cisd1 Cldn3 Clu Cmpk1 Cnpy3 Cog2 Col18a1 Col4a1 Comt Copb2 Cops4 Cox7a2l Cp Cpd Cpn1 Cpne8 Cpq
Cpt1a Csad Cstb Ctsf Ctsl Cycs Cyp1a2 Cyp2a2 Cyp2c11 Cyp2c22 Cyp2c6 D2hgdh Dcxr Ddx1 Ddx24 Diaph1 Dmgdh Uox Dnpep Dohh Dpys Dus1l Dync1li2 Dynll2 Ebp
Ebpl Echdc2 Eef1b2 Eef2 Egln1 Eif2s1 Eif4a1 Eif4e2 Eif5 Eif5b-ps1 Emc3 Erlin1 Etf1 Exosc7 F10 Fahd2a Fgb Fkbp11 Fmo3 Fmo5 Ftcd Furin Gabarap Gars1 Gc
Gcgr Gda Gemin6 Gne Grpel1 Gspt1 Gsta3 Gstt3 Haao Hal Herpud1 Hexa Hmgn1 Hp Hsd17b2 HSD3B Hspa8 Hspe1 Iah1 Idi1 Ip6k1 Itih3 Jagn1 Jak3 Kdelr1
Khk Klf9 Klkb1 Lamp2 Lamtor2 Lcat Ldhal1 Lgals3bp Lhpp Lias LOC366772 LOC679725 Lsr Macrod1 Map2k5 Mat1a Mat2b Mgat4b Mgmt Micos10 Mpnd Mrpl11 Mrpl15 Mrpl16 Mrpl18
Mrpl28 Mrpl30 Mrpl32 Mrpl43 Mrpl9 Mrps12 Mrps23 Mrps35 Msmo1 Msrb1 Mst1 Mtarc1 Mtch2 Mvk Mxd4 Myh9 Naxd Ndufa5 Ndufb10 Ndufs7 Ninj1 Nipsnap3a Nit2 Nob1 Nop53
Npc2 Npm1 Nr1h3 Nrbp2 Nsun2 Nubp1 Nudt4 Oaf Oas1k Orm1 Oxa1l P4hb Pacc1 Pah Pbld1 Pdia5 Pemt Pgk1 Pgrmc1 Phb2 Pigr Pitpnb Pkp2 Plbd2 Plpp2
Plrg1 Pmm2 Pmpca Pnpla2 Polg2 Polr2i Ppcs Ppif Ppp2ca Prdx4 Prkd3 Proc Prxl2b Psma4 Psmb10 Psmb3 Psmc2 Psmc4 Psme2 Pttg1ip Puf60 Pxmp2 Pyroxd2 Rab11a Rab17
Rab29 Rab5if Rarres2 Rbm10 Rbp1 Rcbtb2 Rcl1 Reln RGD1563521 RGD1565157 Rnasek Rnaset2 Rnd2 Rnf10 Rnf130 Rnls Rpl10 Rpl10a Rpl12 Rpl23 Rpl39 Rpp14 Rps11 Rps15 Rps19
Rps6 Rpsa RT1-Da S100a16 Sar1b Sars1 Sc5d Scp2 Sdf4 Sdhb Sds Selenop Selenow Serpina10 Serpina11 Serpina3m Serpina3n Serpind1 Serping1 Sertad1 Sft2d2 Shfl Slc22a1 Slc25a10 Slc40a1
Slc66a2 Slco2b1 Snrnp25 Snw1 Sod1 Son Sparc Spp2 Sptlc1 Sqor Srd5a1 Ssna1 Ssr2 Stap2 Stard10 Stat2 Stat3 SULT1C1 Sult1e1 Tagln2 Taldo1 Tarbp2 Tars1 Tbca Tcp1
Timm10 Tm4sf4 Tmed2 Tmem176a Tmem256 Tor1a Tp53i13 Tprg1l Tram1 Trappc5 Trim27 Trim28 Trir Tst Ttc1 Tubb4b Txn1 Tyrobp Uba2 Ube2b Ube2l6 Ubl4a Ubr7 Uhrf2 Ung
Use1 Vdac3 Vegfa Vkorc1 Vps25 Vtn Wbp1l Wbp2 Yipf1 Ythdf1 Zeb1 Zfp598

Down-regulated or lower (238):
Wdr12 Cope Tmed7 Alb Dhrs3 Cox7b Anpep Esd Ldha Jun Pex19 Prkar2a Mdh2 Me1 Rbis Baat Rnase4 Tent2 Atp5pb St3gal6 Lypla1 Ephx2 Bzw1 Chmp5 Tmem97
Mpc1 Clpx Upb1 Insig2 Gck Mgat3 Zfp36 Stau1 Apoc1 Akr1d1 Tm9sf2 Mrps7 Hadhb LOC100125365 Fads2 Bmal1 Tmem150a Ppa1 Pdia4 Tat Calm2 Icam1 Thnsl2 Cops9 Zfp36l1
Fabp1 Hspa5 Stt3b Gckr Fcgrt Sult1a1 LOC120101643 Fth1 Tpt1 Ugdh Tsku Slc22a18 C1qbp Tfrc Dhrs1 Rack1 Ppp1cb Cideb Alas2 Amfr Ndufb8 Atp6v1c1 Rps10 Xpo7 Rpl32
Prdx1 Mvd Plpp3 Sdc2 Hacl1 Mogs Dram2 Nrep Nedd8 Mal2 Lamtor1 Aadac Nlgn2 Dgat2 Smad5 RGD1564906 Gnpnat1 Srsf5 Ugt2b15 Kynu Cd302 Slc10a1 Timm23 G6pc1 Pck1
Ces1c Atp5po Itih4 Otud4 Sub1 Vdac2 RGD1561181 Sephs2 Eif2s2 Ehhadh Prph Uqcrc2 Ugp2 Hrg Spcs3 Bkgd Slco1a1 Decr1 Dpyd Shmt2 Acsl3 Ran Dapk1 Gnmt Abcb11
Adora3 Scamp4 Tspan31 Rps20 Pklr Rheb G0s2 Pfdn5 Uqcrh Chpt1 Fbxo7 Cyp51 Aadat Pgam1 Gsta2 Psma2 Dazap1 Selenof Kdelr2 Gjb1 Rps3a Rps17 Gbe1 Gclc Slc22a7
Ephx1 Nipsnap1 Mtx2 LOC685548 Urod Prdx2 Pnrc1 Atp5mc2 Acadl Ddc Tmed10 Bach1 H1f0 Fabp7 C1h11orf98 Tspan12 Maob Plg Acly Acta2 Cmbl Mgst1 Ctsc Amacr Gadd45a
Fbp1 Acox1 Nudt7 Carhsp1 Slc25a25 Rpl6 Crem Hibadh Akr7a3 Ahcy Rab38 Cyp3a23-3a1 Mtarc2 Smpd1 As3mt Cyp2e1 Armc10 Ibsp Cyb5a Acaa2 Cpeb4 Sult2a1 Enpep Acat1 Acadm
Slpi Alad Banf1 Hao2 Bet1 Btg2 Glod5 Hsd17b10 Cox5a Uso1 Hmga2 Kat2b Dhtkd1 Nr1h4 Serp1 Sert1 Pts Pon1 Pecr Apoe Cth Retsat Mrpl17 Manf Pdcd6ip
Osgin1 Cxcl12 Atp5f1a Cd14 Otc Psmg1 Popdc2 Serpina3c Acsl4 Fads1 Rps8 Ca3 Cyp3a18
